CPC010 HT29 6H-BRD-K53423944-10.0
Homo sapiens, Enrichr library LINCS L1000 Chem Pert

Set type: genes differentially expressed after treatment with a drug or compound
Resource: https://clue.io/

Up-regulated or higher (124):
- AGK (acylglycerol kinase)
- P2RY13 (purinergic receptor P2Y13)
- DYNC1LI2 (dynein cytoplasmic 1 light intermediate chain 2)
- ARHGAP28 (Rho GTPase activating protein 28)
- CILP (cartilage intermediate layer protein)
- RETREG2 (reticulophagy regulator family member 2)
- DICER1 (dicer 1, ribonuclease III)
- B4GALT4 (beta-1,4-galactosyltransferase 4)
- ELAVL1 (ELAV like RNA binding protein 1)
- ENSA (endosulfine alpha)
- ZNF148 (zinc finger protein 148)
- AHCYL2 (adenosylhomocysteinase like 2)
- APMAP (adipocyte plasma membrane associated protein)
- NABP1 (nucleic acid binding protein 1)
- MLN (motilin)
- CNOT8 (CCR4-NOT transcription complex subunit 8)
- CD24 (CD24 molecule)
- PIN1 (peptidylprolyl cis/trans isomerase, NIMA-interacting 1)
- ADA2 (adenosine deaminase 2)
- KRIT1 (KRIT1 ankyrin repeat containing)
- DNAH17 (dynein axonemal heavy chain 17)
- NPR2 (natriuretic peptide receptor 2)
- GPR173 (G protein-coupled receptor 173)
- CAPN10 (calpain 10)
- ANKRD12 (ankyrin repeat domain 12)
- TMEM230 (transmembrane protein 230)
- PPP2R5D (protein phosphatase 2 regulatory subunit B'delta)
- BMP1 (bone morphogenetic protein 1)
- ZNF586 (zinc finger protein 586)
- EHMT1 (euchromatic histone lysine methyltransferase 1)
- IFT81 (intraflagellar transport 81)
- MIA2 (MIA SH3 domain ER export factor 2)
- NEU2 (neuraminidase 2)
- NFIB (nuclear factor I B)
- TBC1D1 (TBC1 domain family member 1)
- CCHCR1 (coiled-coil alpha-helical rod protein 1)
- CDIP1 (cell death inducing p53 target 1)
- ASCC1 (activating signal cointegrator 1 complex subunit 1)
- CACNA1I (calcium voltage-gated channel subunit alpha1 I)
- LOC100508797
- FOXN1 (forkhead box N1)
- PRL (prolactin)
- PROM1 (prominin 1)
- MAP4K1 (mitogen-activated protein kinase kinase kinase kinase 1)
- CBLB (Cbl proto-oncogene B)
- NALF2 (NALCN channel auxiliary factor 2)
- BBIP1 (BBSome interacting protein 1)
- CDH4 (cadherin 4)
- NFE2L2 (NFE2 like bZIP transcription factor 2)
- EFNA5 (ephrin A5)
- GTF2E2 (general transcription factor IIE subunit 2)
- KHDC4 (KH domain containing 4, pre-mRNA splicing factor)
- NAP1L1 (nucleosome assembly protein 1 like 1)
- DUSP4 (dual specificity phosphatase 4)
- CCND3 (cyclin D3)
- ARRB2 (arrestin beta 2)
- CACNA1C (calcium voltage-gated channel subunit alpha1 C)
- HEY1 (hes related family bHLH transcription factor with YRPW motif 1)
- IL6ST (interleukin 6 cytokine family signal transducer)
- ADCY1 (adenylate cyclase 1)
- IGFBP1 (insulin like growth factor binding protein 1)
- APOE (apolipoprotein E)
- MOG (myelin oligodendrocyte glycoprotein)
- ITGA2 (integrin subunit alpha 2)
- BECN1 (beclin 1)
- FN1 (fibronectin 1)
- LSM5 (LSM5 homolog, U6 small nuclear RNA and mRNA degradation associated)
- HEATR1 (HEAT repeat containing 1)
- INPP5K (inositol polyphosphate-5-phosphatase K)
- AGPAT1 (1-acylglycerol-3-phosphate O-acyltransferase 1)
- HLA-DRA (major histocompatibility complex, class II, DR alpha)
- CSH1 (chorionic somatomammotropin hormone 1)
- GTSE1 (G2 and S-phase expressed 1)
- PNLIPRP2 (pancreatic lipase related protein 2 (gene/pseudogene))
- CDC14B (cell division cycle 14B)
- CASP1 (caspase 1)
- DDX31 (DEAD-box helicase 31)
- MIIP (migration and invasion inhibitory protein)
- ENDOU (endonuclease, poly(U) specific)
- DDX28 (DEAD-box helicase 28)
- ZNF16 (zinc finger protein 16)
- DLEC1 (DLEC1 cilia and flagella associated protein)
- ENPP1 (ectonucleotide pyrophosphatase/phosphodiesterase 1)
- ASB4 (ankyrin repeat and SOCS box containing 4)
- SYNRG (synergin gamma)
- ATP6V0A1 (ATPase H+ transporting V0 subunit a1)
- ATP5MJ (ATP synthase membrane subunit j)
- CLU (clusterin)
- GPR176 (G protein-coupled receptor 176)
- ZNF329 (zinc finger protein 329)
- IFI44L (interferon induced protein 44 like)
- ADRB2 (adrenoceptor beta 2)
- TGM3 (transglutaminase 3)
- DNAI2 (dynein axonemal intermediate chain 2)
- ITGA2B (integrin subunit alpha 2b)
- ADSS2 (adenylosuccinate synthase 2)
- DOCK6 (dedicator of cytokinesis 6)
- NPAT (nuclear protein, coactivator of histone transcription)
- DPP3 (dipeptidyl peptidase 3)
- CEP68 (centrosomal protein 68)
- ATP2C1 (ATPase secretory pathway Ca2+ transporting 1)
- CAPG (capping actin protein, gelsolin like)
- FBN1 (fibrillin 1)
- CAPN9 (calpain 9)
- RAB3GAP1 (RAB3 GTPase activating protein catalytic subunit 1)
- HUS1 (HUS1 checkpoint clamp component)
- CCL5 (C-C motif chemokine ligand 5)
- CCDC25 (coiled-coil domain containing 25)
- TP53BP1 (tumor protein p53 binding protein 1)
- LBR (lamin B receptor)
- IKBKE (inhibitor of nuclear factor kappa B kinase subunit epsilon)
- TAF4 (TATA-box binding protein associated factor 4)
- CHD7 (chromodomain helicase DNA binding protein 7)
- CCL7 (C-C motif chemokine ligand 7)
- KLHL22 (kelch like family member 22)
- MAPKBP1 (mitogen-activated protein kinase binding protein 1)
- CLIC4 (CLIC family member 4)
- DEGS1 (delta 4-desaturase, sphingolipid 1)
- RAI14 (retinoic acid induced 14)
- GCNT2 (glucosaminyl (N-acetyl) transferase 2 (I blood group))
- HMBS (hydroxymethylbilane synthase)
- KRT31 (keratin 31)
- ATP1B2 (ATPase Na+/K+ transporting subunit beta 2)
- LOX (lysyl oxidase)

Down-regulated or lower (100):
- APOBR (apolipoprotein B receptor)
- EGFR (epidermal growth factor receptor)
- ADO (2-aminoethanethiol dioxygenase)
- KAZN (kazrin, periplakin interacting protein)
- DHRS9 (dehydrogenase/reductase 9)
- EHD2 (EH domain containing 2)
- PSMA7 (proteasome 20S subunit alpha 7)
- H3C8 (H3 clustered histone 8)
- DLG5 (discs large MAGUK scaffold protein 5)
- SLC29A1 (solute carrier family 29 member 1 (Augustine blood group))
- APPBP2 (amyloid beta precursor protein binding protein 2)
- AKR1C1 (aldo-keto reductase family 1 member C1)
- OSGIN1 (oxidative stress induced growth inhibitor 1)
- INPP5D (inositol polyphosphate-5-phosphatase D)
- PRG4 (proteoglycan 4)
- BHMT (betaine--homocysteine S-methyltransferase)
- TCERG1 (transcription elongation regulator 1)
- BET1 (Bet1 golgi vesicular membrane trafficking protein)
- NUP93 (nucleoporin 93)
- CAMSAP2 (calmodulin regulated spectrin associated protein family member 2)
- TCF3 (transcription factor 3)
- DENND2A (DENN domain containing 2A)
- CA14 (carbonic anhydrase 14)
- CEP57 (centrosomal protein 57)
- MAT2A (methionine adenosyltransferase 2A)
- CCNT2 (cyclin T2)
- NPRL2 (NPR2 like, GATOR1 complex subunit)
- TNFRSF4 (TNF receptor superfamily member 4)
- CTBP2 (C-terminal binding protein 2)
- CYP4A11 (cytochrome P450 family 4 subfamily A member 11)
- FKBP1A (FKBP prolyl isomerase 1A)
- EPB41L1 (erythrocyte membrane protein band 4.1 like 1)
- PPP1R7 (protein phosphatase 1 regulatory subunit 7)
- CASP6 (caspase 6)
- FOXF1 (forkhead box F1)
- NR1I2 (nuclear receptor subfamily 1 group I member 2)
- PRR15L (proline rich 15 like)
- RARB (retinoic acid receptor beta)
- ALG12 (ALG12 alpha-1,6-mannosyltransferase)
- ADIPOR2 (adiponectin receptor 2)
- G0S2 (G0/G1 switch 2)
- FHL1 (four and a half LIM domains 1)
- HFE (homeostatic iron regulator)
- ELAVL1 (ELAV like RNA binding protein 1)
- PMPCA (peptidase, mitochondrial processing subunit alpha)
- NR2F6 (nuclear receptor subfamily 2 group F member 6)
- CTTN (cortactin)
- RUNX1 (RUNX family transcription factor 1)
- RHOV (ras homolog family member V)
- JADE2 (jade family PHD finger 2)
- KHDRBS3 (KH RNA binding domain containing, signal transduction associated 3)
- FGF6 (fibroblast growth factor 6)
- ADNP (activity dependent neuroprotector homeobox)
- IDS (iduronate 2-sulfatase)
- DDX28 (DEAD-box helicase 28)
- DDAH2 (DDAH family member 2, ADMA-independent)
- MBNL1 (muscleblind like splicing regulator 1)
- IFRD1 (interferon related developmental regulator 1)
- EHD3 (EH domain containing 3)
- DUSP1 (dual specificity phosphatase 1)
- ITGBL1 (integrin subunit beta like 1)
- DCTN4 (dynactin subunit 4)
- GRIK2 (glutamate ionotropic receptor kainate type subunit 2)
- KAT7 (lysine acetyltransferase 7)
- ADAM23 (ADAM metallopeptidase domain 23)
- CREB1 (cAMP responsive element binding protein 1)
- DNAI1 (dynein axonemal intermediate chain 1)
- DR1 (down-regulator of transcription 1)
- DMXL2 (Dmx like 2)
- SLC35A1 (solute carrier family 35 member A1)
- PNLIPRP2 (pancreatic lipase related protein 2 (gene/pseudogene))
- UBR5 (ubiquitin protein ligase E3 component n-recognin 5)
- HACL2 (2-hydroxyacyl-CoA lyase 2)
- SRSF11 (serine and arginine rich splicing factor 11)
- TFDP1 (transcription factor Dp-1)
- ACTG1 (actin gamma 1)
- PCM1 (pericentriolar material 1)
- VAPB (VAMP associated protein B and C)
- CCDC28B (coiled-coil domain containing 28B)
- EDAR (ectodysplasin A receptor)
- IL4R (interleukin 4 receptor)
- ARHGAP26 (Rho GTPase activating protein 26)
- CX3CR1 (C-X3-C motif chemokine receptor 1)
- DIAPH3 (diaphanous related formin 3)
- TDRD3 (tudor domain containing 3)
- AKR7A3 (aldo-keto reductase family 7 member A3)
- GUF1 (GTP binding elongation factor GUF1)
- TSPAN3 (tetraspanin 3)
- COQ8A (coenzyme Q8A)
- CREM (cAMP responsive element modulator)
- PPP1R17 (protein phosphatase 1 regulatory subunit 17)
- EEF1E1 (eukaryotic translation elongation factor 1 epsilon 1)
- FAM13A (family with sequence similarity 13 member A)
- CCDC28A (coiled-coil domain containing 28A)
- CHIC2 (cysteine rich hydrophobic domain 2)
- HCN2 (hyperpolarization activated cyclic nucleotide gated potassium and sodium channel 2)
- COL4A3 (collagen type IV alpha 3 chain)
- CALM1 (calmodulin 1)
- DDX3X (DEAD-box helicase 3 X-linked)
- PRY (PTPN13 like Y-linked)
